# K562 CLEVUDINE 1ΜM 24H

Organism: Homo sapiens
Source: Enrichr library Sciplex Drug Perturbation Signatures 2025
Set type: genes differentially expressed after treatment with a drug or compound
Resource: https://jaspar.elixir.no/

Up-regulated or higher (497):
THUMPD2, SLC35F2, CNOT2, DDX17, GATAD2A, LAMP1, VCP, ZNF518A, FOXM1, CMSS1, MYADM, RERG, UXT, MGA, ATAD2, SETD2, BAZ1B, PDCD6, KEAP1, GOLGA2, SLC25A17, SCD, PSMD12, PARK7, TRIM37,
SDHA, ARIH1, GOLGA4, BTAF1, GAPVD1, FAXDC2, RNF149, SRPK2, RHCE, YES1, HSPG2, ZC3H8, REPS1, DFFA, MED15, PRPF40A, UBE2E1, AARSD1, DNAJB14, SECISBP2, PRKDC, KPNA4, DCAF10, ANK3, KNL1,
HUWE1, PKP4, IARS1, SF3B3, WDFY3, AARS1, SPG11, BCR, SLC25A25, ST3GAL2, EDEM3, VDAC2, RSPRY1, ASCC3, FBXO42, CHAF1A, LMTK2, TXNL1, ZNF106, TFRC, PMM2, ATP11B, SLC25A1, PRDM2, CFDP1,
NSD3, TIMMDC1, FBXW5, TCF12, URI1, EVL, MKI67, STRN4, CDK6, EIF4G2, KCNQ5, GPATCH8, HYCC1, RPSA, DHRS7B, GEMIN5, CRTC1, RBMX, DCAF7, ATP5MC1, ARHGAP18, HIVEP1, PMS2, COMMD1, PLIN4,
NT5C2, THSD4, TULP4, EIF2B3, RPL37, WDHD1, RNF111, AHCTF1, RTTN, ATAD1, CHD4, TMEM164, RPS11, COG5, YIF1B, SULF2, NCOA3, BMP2K, SLC2A13, CHCHD3, NOTUM, PTBP3, GTPBP4, GALE, GART,
SLC7A11, STK24, ARG2, STX8, MED13L, PIP4K2A, KLHL5, RB1, RHBDD1, DCP1A, KRT18, PPM1G, LRIF1, CLIP1, PTDSS1, EHBP1, ATF6, MIIP, GCLC, SATB2, PIP4P2, PCM1, AIRIM, EIF3E, FAM117A,
GOLPH3L, AGO1, IQGAP2, HS3ST3A1, METTL2B, AGPAT4, SMG1, TMEM161A, CNTRL, MIMS2, LRPPRC, MAP2K1, HNRNPA1, GMPR, XIAP, FARS2, PYDC1, AGPAT2, ZMYND8, GPHRA, RMDN3, NIBAN2, CHLSN, XBP1, FOXP1,
IMMP2L, ST7L, KIF18B, DAB2, NR2C2, ZNF638, SLC35D4, UBE2N, TRAP1, UBE3C, ARMH3, DHX9, ADD3, PPM1E, DNAAF9, VMP1, ANKRD28, NRIP1, SCYL2, XYLB, KRT8, GPAT3, MAN1A2, HBA1, MORF4L1,
RBM6, PIGU, QPCTL, ZNF644, SOD1, SUGP2, YWHAE, MICU1, MUSK, LCOR, KDM7A, PLCL1, TIMM50, UBAP2L, MBNL1, PDIA6, MAP4K3, CD2AP, GGNBP2, ITPA, ATL2, ACACA, FASN, NRAS, NONO,
RPL8, USP32, KPNB1, RBM15, ELP4, ESRRA, NCAPD3, CEP95, EPHB4, PTPN1, PDZD8, IFI6, CNST, GNAQ, NAA25, SEC61A1, EGFL7, LMAN1, WDR33, RPL12, ETF1, ARHGAP35, NCOA7, EDF1, IQCK,
LRIG2, SYNGAP1, AK1, HBG1, SLC25A12, SIK3, CTDSPL, AGPAT3, TALDO1, PTP4A3, ADGRB3, PIKFYVE, BCAS3, MTG2, PTPRJ, UBE2K, MLLT10, H2AZ1, TAC4, IDE, NT5C3A, RYBP, CPSF6, EZH2, DNAJB6,
SRRM2, RPL37A, PPME1, PRKRIP1, SEM1, SUGT1, CRADD, RAD9A, LETMD1, FGF13, IGF2R, GRB10, PCYOX1, ATP9B, GSE1, NBAS, SP3, PDSS2, UCHL5, GTF2I, BCLAF1, ATP11C, LMAN2, PMEPA1, URB1,
PCED1B, MRPS35, RAB8A, PDLIM5, CEP250, ATP6V0A1, RPL13A, AHCY, TRIM38, NEDD4, ABHD18, PRPF8, PHKA2, TRIM56, FANCA, TRPM7, AHCYL1, SMARCC2, ADNP, DNAJC7, PPP6R2, HSPA8, PFDN2, NUDT5, PDCD6IP,
KPNA2, MTOR, PA2G4, HDLBP, NMT1, DNAJC11, ZBTB35, UNK, CTDSPL2, NFE2L1, SMC6, NAA20, PARD3B, SUZ12, GTF2B, RPL32, HSP90AB1, BIRC6, NCAM2, PACSIN2, TXN2, MAML2, ARHGAP6, HERC1, SORT1,
CADM2, MLEC, PTK2, RPS6KA2, COX8A, AARS2, ALDH1A2, KDM1A, PHGDH, SNX13, ITFG1, CNOT10, KLF3, KIF13B, ANKMY1, MACF1, KCNH2, DYNC1H1, ATRX, TUBB, GOPC, SH3BGRL, ANKRD11, PIGL, FAM78A,
KIAA0232, CCDC88A, RAD51B, SSBP2, ZNF398, EDC3, MED23, OGA, JMY, NOL10, DOK7, TMOD3, NDUFV3, MAGI3, XPO1, RPLP1, RPS6KA3, UBAP2, AFG1L, ATF5, TRIM33, IPO7, LONP1, BDP1, HSP90B1,
NCKAP1, GOLGA1, NIPSNAP1, CNOT1, RPL36A, INTS2, TAPT1, NEMF, ZNF714, TMPO, RNASE3, RABGAP1L, USP36, RPS6KB1, GRB2, NIBAN1, NIPSNAP2, UBC, TMEM120B, N4BP2, HMGA1, REEP3, BLMH, PRIMPOL, FLNB,
CPAP, UBAP1, DENND1A, PDIA3, SCAP, ACADM, SLC38A2, MAN1A1, RPF2, CENPF, RERE, TOP1, CDC42SE1, TPMT, CLSPN, ARID3A, GAB2, GARRE1, SLC25A37, LARP1, MCUR1, TRAM1, CLCN5, GATA3, SIMC1,
ATXN2, RPS17, EIF3K, KDM2A, NUCKS1, PAN3, PPP2CB, CASC3, CCDC47, TBC1D9, ACLY, PIP5K1A, AP1S1, RELN, ATP2A2, CC2D1A, ATP5F1B, NCOA1, SYTL2, AKAP8L, FAM222B, ESPL1, USP6NL, HBS1L, TMEM87A,
PSMB7, PDPK1, DDX6, EIF2A, SLC2A3, TBL1X, SPIRE1, WDR4, CPT1A, RNF138, DHX29, NFIA, SNX1, CUX1, NAT10, SMIM44, STIM1, ZEB2, ACAP2, SYMPK, FHIT, IGF1R

Down-regulated or lower (500):
ABCC4, ABHD2, ABHD3, ABO, ACIN1, ACSL4, ACTN4, ACTR2, ADAMTS3, ADGRE2, ADGRE5, ADSS2, AFF1, AFG2A, AGAP1, AGFG1, AGK, AGO2, AGO3, AIG1, AKIRIN1, AMBRA1, ANAPC16, ANGPT1, ANK1,
ANKRD17, ANO6, ANP32B, ANXA1, ARB2A, ARHGAP11B, ARHGAP25, ARHGEF11, ARID1B, ARID2, ARL15, ARPC2, ASPH, ASPM, ATG5, ATXN7L1, BACH2, BCL2L1, BCOR, BICRAL, BIN3, BLTP1, BMPR2, BRIP1, BTBD1,
BTBD7, BTF3L4, CAPNS1, CAPZB, CARD11, CASS4, CBFA2T3, CBX5, CCDC12, CCDC93, CCNL2, CCSER2, CD44, CDC25C, CDIN1, CDK19, CDKAL1, CENPP, CEP170, CEP350, CEP85, CFAP161, CHFR, CHML, CKAP5,
CKB, CLIC1, CLIC4, CLIP2, CLN8, CNTNAP2, COASY, COMMD10, COX10, CPPED1, CREB3L2, CRK, CRPPA, CSE1L, CSNK2A2, CSPP1, CTSC, CUL3, CUL5, DCAF6, DCBLD2, DDX39B, DDX46, DENND1B, DENND4A,
DESI2, DHCR24, DHDDS, DIDO1, DLG1, DMD, DMXL1, DNAH14, DNAH8, DNAJC1, DNAJC2, DNAJC9, DOCK8, DPM1, DSG2, DYNC1LI1, DYNC2I1, DYRK1A, EEF2, EGLN3, ELAPOR2, ELF2, ELK4, ENOX2, ENSA,
EPB41, EPS15, ESYT2, ETNK1, ETV6, EXOC3L2, EXOC6, EXT1, EXT2, EYA3, FAF1, FAM13B, FAM168A, FAM168B, FAM171A1, FANCD2, FANCM, FBL, FBXL13, FDPS, FLNA, FLOT2, FLT1, FNBP1, FNBP4,
FOXJ3, FOXK1, FOXK2, FRYL, GBE1, GDA, GFM1, GFOD1, GLO1, GMDS, GPC5, GTF2IRD1, H2BC15, H2BC8, HADHA, HBG2, HDAC3, HDAC8, HECTD4, HELZ, HIC2, HIP1, HIPK3, HLA-E, HLCS,
HNRNPR, HS2ST1, IGF2BP3, IL23R, ILRUN, INPP4A, INTS8, ITCH, ITFG2, IWS1, JARID2, KANSL1, KAT6A, KAZN, KHDRBS1, KIF16B, KIF4A, KLHL22, KLHL8, KMT2A, KMT2C, KPNA6, KRTAP11-1, LCLAT1, LIMS1,
LMBR1, LMNB1, LRBA, LRP12, LRRC41, LRRC8B, LTBP1, LUZP1, MAN2A1, MAP2K7, MAP4, MAPK1, MAPK8, MARCHF6, MARCHF8, MAST2, MBD5, MBNL2, MBOAT7, MBTD1, MCL1, MED13, MED14, MELK, MFN2,
MFSD11, MICAL2, MINDY2, MIPOL1, MLXIP, MMAB, MMP12, MMS22L, MOB1B, MRPS18A, MRPS27, MRTFA, MSI2, MSN, MTCL1, MYDGF, MYO1D, MYO3B, NAA11, NCOA2, NCOA4, NCOR2, NDRG3, NDUFS1, NEB,
NEK7, NETO2, NF1, NFAT5, NFATC2, NFATC2IP, NFATC3, NFYC, NIPBL, NKTR, NNT, NQO2, NR2F2, NRDC, NSD2, NUDC, NUFIP2, NUMB, NUP107, NUP155, NUP35, NUP58, NVL, ODF2, OGDH,
OGFOD3, OLA1, OSBPL3, OSBPL9, OTUD5, P2RX1, P4HA1, PABPC1, PARP1, PCSK6, PDE7A, PDIA5, PDS5A, PHACTR1, PHACTR4, PHF12, PIAS1, PIBF1, PIK3C2A, PKNOX1, PLCD1, PLEKHA5, POLK, POLR1B, POM121C,
POU2F1, PPARD, PPARGC1B, PPM1D, PPP2R5A, PPP6C, PRC1, PRELID2, PREX1, PRKCA, PRMT3, PRR16, PSEN1, PSMA1, PSMA5, PSMD5, PSME4, PTH2R, PTPN7, PTPRB, RAB1A, RAB31, RAB3GAP2, RACK1, RAPGEF1,
RASA2, RASSF3, RB1CC1, RBL1, RBM33, RC3H2, REV1, REV3L, RFWD3, RFX3, RHEB, RHOA, RHOBTB3, RHOT1, RIPOR3, RNASE1, RNF115, RNF168, RNF216, RORA, RPL23, RPL27A, RPL5, RPLP0, RPRD1A,
RPS23, RPS3, RPS6KA5, RPS6KC1, RPS8, RRAS2, RSBN1L, RSRC1, RSRP1, RTN3, SAFB, SAMD4A, SBF2, SCAF8, SCAI, SCAMP2, SCLT1, SCN9A, SDF4, SEC24B, SEH1L, SETD5, SFMBT2, SFXN5, SLC10A7,
SLC12A2, SLC19A1, SLC1A5, SLC20A1, SLC25A21, SLC25A23, SLC31A1, SLC38A1, SLC38A10, SLC38A6, SLC39A11, SLC3A2, SLC44A5, SLC45A4, SLCO2B1, SMG6, SMU1, SMYD3, SND1, SNRPD2, SNX4, SON, SORCS1, SOX6, SPATA17,
SPATS2, SPATS2L, SPTB, SPTY2D1, SQSTM1, SRBD1, SRMS, SRRM1, SRSF11, SSH2, ST3GAL1, ST8SIA6, STAG2, STAT3, STAU2, STIM2, STK4, STRBP, STRN3, STT3A, STXBP5, SUB1, TAPBP, TBC1D22A, TBC1D32,
TBC1D5, TEAD1, TET3, TFCP2, TFPI, TGOLN2, THRAP3, TMBIM6, TMC6, TMEM131, TMEM245, TNFAIP8, TNIK, TNRC18, TNRC6A, TNRC6B, TOM1L2, TPST2, TRAFD1, TRAPPC8, TRIM27, TRIP12, TRIT1, TRPS1, TSLIG1,
TTC17, TTC3, TUBA1C, TUBB6, TXNRD1, UBA6, UBAC2, UBB, UBE2D3, UBE2H, UBE2L3, UBN1, UBN2, UBR1, UBR2, UBR3, UBR4, UCK2, UGGT2, UPF3B, USP34, USP4, USP48, VARS1, VCL,
VPS13A, VPS13B, VPS35L, VPS45, VPS53, VTA1, VWA8, WASL, WDPCP, WDR43, WRN, XPR1, YEATS2, YY1AP1, ZBTB20, ZBTB46, ZCCHC2, ZFAND3, ZMYM5, ZNF207, ZNF292, ZNF429, ZNF445, ZNF621, ZZZ3
